Organism: Homo sapiens
Source: Enrichr library LINCS L1000 Chem Pert
Set type: genes differentially expressed after treatment with a drug or compound
Resource: https://clue.io/

Up-regulated or higher (170):
ABCA5, ABCD3, ABHD2, ACSF2, AGO2, AKIRIN2-AS1, AKR1A1, AKR1B1, AMDHD2, AP2S1, APOE, APOO, APOOL, AQP1, ARHGAP33, ARHGAP35, ARID5B, ASAP2, ASIC2, ATF1, ATP11A, ATP1A1, ATP1B2, ATP2B1, ATP5F1D,
ATXN10, ATXN2L, AURKA, B4GALT4, BAHCC1, BCR, BICD1, BMP3, BRS3, BZW1, C11orf71, C1QB, CACNG4, CACNG5, CAPN10, CARMIL1, CBLB, CCDC59, CCL2, CCND2, CDH6, CEP164, CEP76, CERS4, CETN1,
CHD8, CHMP1B, CIB2, CLDN7, CNPY2, CNTN1, CNTNAP2, COL1A1, COL6A1, CPEB3, CREM, CST8, CTSS, CTSZ, DICER1, DOCK2, DPYSL3, DSG2, DTNA, DUS4L, EDA, EHD3, EID1, ELAVL1, EMC7,
EN1, ESR1, FBXL12, FBXO7, FRY, FUT3, FZD3, GABRB3, GGA2, GOLGA1, GPR107, GRM5, GTF2H2B, GZMA, H2AC11, H4C4, HAVCR1, HCK, HFE, HIPK3, HNF4A, HNF4G, HNRNPAB, HNRNPH3, IFNA2,
IGF2R, IGFALS, IKBKB, IKBKE, IL13RA1, IL17RC, INF2, ING1, INTS1, ITGA2B, ITGA6, ITGB2, JPT2, KAT8, KIRREL1, LAP3, LILRA6, LINC00115, LRPAP1, MIR9-1HG, MSX1, MYOZ2, NABP1, NOS3, NPC1,
NR3C1, NR3C2, NRF1, NRXN3, NUDT7, OGFRL1, PCNX1, PGRMC1, PHKB, PMVK, PNLIPRP2, POU5F1P4, PPIL2, PPP1CA, PRCP, PWP1, RAD50, RAMP2, RAP2A, RNGTT, RPL28, RPL3, SGF29, SHCBP1L, SMYD3,
SPEN, SUB1, SYK, TAF1A, TBC1D1, TBXA2R, TCP10L3, TGFB2, TPI1, TSKU, UBE2C, UBQLN2, WASHC3, ZNF148, ZNF512B, ZSCAN2, ZSCAN5A, ZSWIM1, ZWILCH, ZWINT

Down-regulated or lower (57):
ADCK2, ADGRB3, ALX4, AMBN, ANK2, ANO10, APRT, ASRGL1, ATP6V0C, B3GALT1, BNC2, BNIP3L, CACNB2, CAT, CCDC25, CCHCR1, CCN2, CD4, CDC14A, CEP135, CLEC4M, CREBBP, DCTN1, DDX3X, DLK2,
FAM53B, FOXP3, GAR1, GNAL, GNAT1, HBQ1, HGFAC, HSPH1, HTRA1, HYOU1, IGFBP6, KRIT1, LPGAT1, LYRM1, MELK, MVB12B, MYO1F, NOSIP, NPEPL1, PCM1, PFKL, PHGDH, PLSCR2, RFC2, RNPS1,
RUVBL1, SPINK2, STAT5B, TAT, VIPAS39, ZNF500, ZNF586

Set: CPC001 PC3 6H-sarmentogenin-10.0
